cefalotin-6079
Homo sapiens, Harmonizome dataset CMAP Signatures of Differentially Expressed Genes for Small Molecules

Set type: small molecule perturbation
Association: gene-small molecule associations by differential expression of gene following small molecule perturbation
Measurement: gene expression by microarray

Increased expression (100):
GAS7, CDC14A, WNT2, RAPGEF5, HR, FSHB, UPK1B, KCNH1, GULP1, SOX21, FBXO4, IFNA16, FBXO40, GRIN1, MGAT3, BAZ2A, CCR1, CCL19, CXCR1, CEACAM21, SPTBN1, EFR3B, BCL11A, RUNX1, CES1,
LTBP4, RNF122, MEGF8, SFTPB, TUB, ANGPTL2, RGS14, EFNB3, SSTR5, DPF1, MAN1C1, PMFBP1, ACRV1, NMBR, PHF7, ITGB2, TNFRSF13B, CD200, PTGDS, BCL2L10, FABP3, OGA, CLEC3B, CEP41, PAX9,
VN1R1, LEFTY1, S100A8, TAF6L, PLA2G1B, SCNN1A, COL6A1, ADAMTS9, HLA-DQB1, PRB1, PAX8, MS4A1, OR10H1, TTC38, ARL14, SOX10, MYL4, HIPK3, SNHG14, LOC100129648, LILRB3, LAT2, PPP1R17, AKAP8L, CALD1,
KLHL18, KRT75, CPQ, TCF20, ZNF44, BCAM, HFE, LYZL6, LRP2, CCL22, GJA4, PPP5C, ANK1, ST8SIA3, INPP5J, GABRA2, RYR1, CHRNA2, TCN1, TBL2, CYB5A, JCAD, LIFR, HMGA2, TREM1

Decreased expression (96):
ABL2, ACSF2, AFAP1, APBB3, ARHGAP4, ASPHD1, ATAD5, BAHCC1, C5, C5AR2, CA5BP1, CD82, CDKN2D, CLDN15, CNTN1, CYP17A1, DEF6, DRC9, DSPP, DUSP2, EFNA3, EGFL7, FBXL6, FCHSD2, FER,
FGD1, FGL1, FLVCR2, GMPR, GNE, GNG3, GPR27, HAMP, HERC5, HSPA1L, IDI2-AS1, IFI35, IFNA14, IL17RA, IL22, IRF2BP1, ITIH2, KIR2DS1, KLF7, LHPP, LINC00115, LRFN4, LRRC49, MAP3K8, MAPKBP1,
MED9, MINDY1, NRSN2, OAS3, PCBP4, PCDHA5, PDE6B, PEX26, PIBF1, PLEKHM2, POLL, POMT2, PTK6, QPCTL, RAB3A, RAB40C, RAD54L2, RAPGEFL1, RFTN1, RFXAP, RIBC2, RIN2, RNF39, RUSC2, SLC12A8,
SLC36A1, SLC66A2, SLC8B1, SPINK4, SPRY2, SULT1B1, TEP1, TGFBR1, TMLHE, TOP6BL, TRAPPC14, TRPC4AP, TSC22D4, TUBA3C, VCPIP1, ZBTB48, ZDHHC11, ZNF329, ZNF446, ZNF516, ZNF696
